Organism: Homo sapiens
Source: Enrichr library LINCS L1000 Chem Pert
Set type: genes differentially expressed after treatment with a drug or compound
Resource: https://clue.io/

Up-regulated or higher (66):
- ANXA2P2 (annexin A2 pseudogene 2)
- ARRB2 (arrestin beta 2)
- TATDN2 (TatD DNase domain containing 2)
- FLJ42627 (uncharacterized LOC645644)
- CMAS (cytidine monophosphate N-acetylneuraminic acid synthetase)
- KATNA1 (katanin catalytic subunit A1)
- IGHM (immunoglobulin heavy constant mu)
- ITGB5 (integrin subunit beta 5)
- FZD2 (frizzled class receptor 2)
- RETREG2 (reticulophagy regulator family member 2)
- CPNE3 (copine 3)
- G3BP2 (G3BP stress granule assembly factor 2)
- ABCC3 (ATP binding cassette subfamily C member 3)
- ANGEL2 (angel homolog 2)
- ARL4C (ARF like GTPase 4C)
- DUSP7 (dual specificity phosphatase 7)
- TADA3 (transcriptional adaptor 3)
- NAV2 (neuron navigator 2)
- IMPDH1 (inosine monophosphate dehydrogenase 1)
- IDUA (alpha-L-iduronidase)
- APAF1 (apoptotic peptidase activating factor 1)
- CCDC144A (coiled-coil domain containing 144A)
- LARP1 (La ribonucleoprotein 1, translational regulator)
- CLEC2B (C-type lectin domain family 2 member B)
- C6orf120 (chromosome 6 open reading frame 120)
- USP14 (ubiquitin specific peptidase 14)
- KCTD5 (potassium channel tetramerization domain containing 5)
- PPIB (peptidylprolyl isomerase B)
- ACSBG1 (acyl-CoA synthetase bubblegum family member 1)
- ANGPT2 (angiopoietin 2)
- ZNF10 (zinc finger protein 10)
- SOX11 (SRY-box transcription factor 11)
- MAPK14 (mitogen-activated protein kinase 14)
- APRT (adenine phosphoribosyltransferase)
- AGRN (agrin)
- RELB (RELB proto-oncogene, NF-kB subunit)
- H2BC21 (H2B clustered histone 21)
- CLN5 (CLN5 lysosomal BMP synthase)
- ITSN1 (intersectin 1)
- CLEC1B (C-type lectin domain family 1 member B)
- ADH5 (alcohol dehydrogenase 5 (class III), chi polypeptide)
- DRD1 (dopamine receptor D1)
- H4C4 (H4 clustered histone 4)
- AK2 (adenylate kinase 2)
- NR3C1 (nuclear receptor subfamily 3 group C member 1)
- ALDH3B1 (aldehyde dehydrogenase 3 family member B1)
- ALDOA (aldolase, fructose-bisphosphate A)
- CHD8 (chromodomain helicase DNA binding protein 8)
- ADCY9 (adenylate cyclase 9)
- FGA (fibrinogen alpha chain)
- BRD3OS (BRD3 opposite strand)
- ARHGEF16 (Rho guanine nucleotide exchange factor 16)
- MTCL1 (microtubule crosslinking factor 1)
- ABR (ABR activator of RhoGEF and GTPase)
- NUP188 (nucleoporin 188)
- PMS2P3 (PMS1 homolog 2, mismatch repair system component pseudogene 3)
- CUL9 (cullin 9)
- KDM4C (lysine demethylase 4C)
- GLRX (glutaredoxin)
- FAM13B (family with sequence similarity 13 member B)
- PPP1R14B (protein phosphatase 1 regulatory inhibitor subunit 14B)
- CARMIL1 (capping protein regulator and myosin 1 linker 1)
- ALDH9A1 (aldehyde dehydrogenase 9 family member A1)
- CEP85 (centrosomal protein 85)
- TMEM144 (transmembrane protein 144)
- FUBP1 (far upstream element binding protein 1)

Down-regulated or lower (22):
ARTN, CACNB2, CD58, CDK10, COPS7B, CROCC, CSNK2A1, CYP3A43, DDX27, FKBP14, GMFG, GPR153, ITCH, LYN, NOSIP, PCK2, PIK3R3, WASHC3, WNT6, ZNF821, ZNF83, ZSCAN9

Gene set: CPC019 MCF7 6H-BRD-K62818989-10.0
